Set: CPC019 PC3 6H-BRD-K98739056-10.0
Species: Homo sapiens
Database: Enrichr library LINCS L1000 Chem Pert
Set type: genes differentially expressed after treatment with a drug or compound
Resource: https://clue.io/

Up-regulated or higher (33):
ACAA2, ACSBG1, ADAMTS7, ADH5, AFF1, APOE, ARHGAP28, ATF1, CA4, CCDC40, CCR9, COL4A3, COPZ1, CRTC3, CRY2, CYP3A43, CYP51A1, DLEC1, HDAC6, HNRNPH3, IDH3A, IGHM, LRPAP1, NNT, NOTCH1,
NPM1, NQO2, NR4A3, P2RY14, PLXNB2, PTK2B, SMNDC1, ZNF148

Down-regulated or lower (11):
- ARAP2 (ArfGAP with RhoGAP domain, ankyrin repeat and PH domain 2)
- ARSL (arylsulfatase L)
- CHD3 (chromodomain helicase DNA binding protein 3)
- CLEC16A (C-type lectin domain containing 16A)
- DSP (desmoplakin)
- ELK4 (ETS transcription factor ELK4)
- JMJD6 (jumonji domain containing 6, arginine demethylase and lysine hydroxylase)
- KAZALD1 (Kazal type serine peptidase inhibitor domain 1)
- MAPKAPK2 (MAPK activated protein kinase 2)
- NXT1 (nuclear transport factor 2 like export factor 1)
- ZNF287 (zinc finger protein 287)
